# Mozavaptan_NCI-H1792

Organism: Homo sapiens
Source: Harmonizome dataset Tahoe Therapeutics Tahoe 100M Perturbation Atlas
Set type: drug perturbation
Association: gene-drug perturbation associations by differential expression of gene following drug perturbation
Measurement: gene expression by RNA-seq

Mozavaptan perturbation in NCI-H1792 cell line (Tahoe Therapeutics)

Increased expression (100):
- CXCL8 (C-X-C motif chemokine ligand 8)
- GRB10 (growth factor receptor bound protein 10)
- HSPA5 (heat shock protein family A (Hsp70) member 5)
- FAM13A (family with sequence similarity 13 member A)
- ITPR1 (inositol 1,4,5-trisphosphate receptor type 1)
- ENO1 (enolase 1)
- SDK1 (sidekick cell adhesion molecule 1)
- KDM3A (lysine demethylase 3A)
- NGLY1 (N-glycanase 1)
- PKM (pyruvate kinase M1/2)
- ABCA1 (ATP binding cassette subfamily A member 1)
- ATP13A3 (ATPase 13A3)
- UBR5 (ubiquitin protein ligase E3 component n-recognin 5)
- SERPINE1 (serpin family E member 1)
- HNRNPA1 (heterogeneous nuclear ribonucleoprotein A1)
- LOX (lysyl oxidase)
- AKAP12 (A-kinase anchoring protein 12)
- MEF2A (myocyte enhancer factor 2A)
- RICTOR (RPTOR independent companion of MTOR complex 2)
- ERO1A (endoplasmic reticulum oxidoreductase 1 alpha)
- HSP90B1 (heat shock protein 90 beta family member 1)
- FN1 (fibronectin 1)
- SOD2 (superoxide dismutase 2)
- PLOD2 (procollagen-lysine,2-oxoglutarate 5-dioxygenase 2)
- UBA6 (ubiquitin like modifier activating enzyme 6)
- SCD (stearoyl-CoA desaturase)
- KMT2C (lysine methyltransferase 2C)
- HSP90AB1 (heat shock protein 90 alpha family class B member 1)
- SLC5A3 (solute carrier family 5 member 3)
- TRIO (trio Rho guanine nucleotide exchange factor)
- CALR (calreticulin)
- DYNC1H1 (dynein cytoplasmic 1 heavy chain 1)
- SMAD3 (SMAD family member 3)
- PRELID2 (PRELI domain containing 2)
- RPL4 (ribosomal protein L4)
- ESYT2 (extended synaptotagmin 2)
- USP3 (ubiquitin specific peptidase 3)
- CDH13 (cadherin 13)
- WAC (WW domain containing adaptor with coiled-coil)
- APP (amyloid beta precursor protein)
- BHLHE40 (basic helix-loop-helix family member e40)
- RIOK3 (RIO kinase 3)
- NAV2 (neuron navigator 2)
- CANX (calnexin)
- KCNMA1 (potassium calcium-activated channel subfamily M alpha 1)
- TMSB4X (thymosin beta 4 X-linked)
- LDHA (lactate dehydrogenase A)
- SPAG9 (sperm associated antigen 9)
- FHIP1A (FHF complex subunit HOOK interacting protein 1A)
- BZW1 (basic leucine zipper and W2 domains 1)
- MYH9 (myosin heavy chain 9)
- GOLGA4 (golgin A4)
- PJA2 (praja ring finger ubiquitin ligase 2)
- HELZ (helicase with zinc finger)
- FMNL2 (formin like 2)
- RAB8B (RAB8B, member RAS oncogene family)
- EEF2 (eukaryotic translation elongation factor 2)
- MYO1B (myosin IB)
- RBPJ (recombination signal binding protein for immunoglobulin kappa J region)
- OS9 (OS9 endoplasmic reticulum lectin)
- ANKRD11 (ankyrin repeat domain 11)
- HNRNPA2B1 (heterogeneous nuclear ribonucleoprotein A2/B1)
- AGAP1 (ArfGAP with GTPase domain, ankyrin repeat and PH domain 1)
- PPP1R15A (protein phosphatase 1 regulatory subunit 15A)
- HOOK2 (hook microtubule tethering protein 2)
- ITGB1 (integrin subunit beta 1)
- CNOT2 (CCR4-NOT transcription complex subunit 2)
- HILPDA (hypoxia inducible lipid droplet associated)
- PIAS2 (protein inhibitor of activated STAT 2)
- ITCH (itchy E3 ubiquitin protein ligase)
- PDK3 (pyruvate dehydrogenase kinase 3)
- CAMK1D (calcium/calmodulin dependent protein kinase ID)
- COPA (coat protein complex I subunit alpha)
- AFF4 (ALF transcription elongation factor 4)
- NPEPPS (aminopeptidase puromycin sensitive)
- LIMCH1 (LIM and calponin homology domains 1)
- FLNB (filamin B)
- KANSL1 (KAT8 regulatory NSL complex subunit 1)
- ADM (adrenomedullin)
- ZFAND3 (zinc finger AN1-type containing 3)
- AP3S1 (adaptor related protein complex 3 subunit sigma 1)
- LRRFIP2 (LRR binding FLII interacting protein 2)
- APBB2 (amyloid beta precursor protein binding family B member 2)
- YWHAG (tyrosine 3-monooxygenase/tryptophan 5-monooxygenase activation protein gamma)
- SLC6A6 (solute carrier family 6 member 6)
- WDR45B (WD repeat domain 45B)
- P4HA1 (prolyl 4-hydroxylase subunit alpha 1)
- INSIG2 (insulin induced gene 2)
- PIK3C3 (phosphatidylinositol 3-kinase catalytic subunit type 3)
- HNRNPU (heterogeneous nuclear ribonucleoprotein U)
- BNIP3L (BCL2 interacting protein 3 like)
- CSDE1 (cold shock domain containing E1)
- CDC73 (cell division cycle 73)
- LHFPL2 (LHFPL tetraspan subfamily member 2)
- PGK1 (phosphoglycerate kinase 1)
- PARP8 (poly(ADP-ribose) polymerase family member 8)
- FAM20C (FAM20C golgi associated secretory pathway kinase)
- IGF2BP2 (insulin like growth factor 2 mRNA binding protein 2)
- MACF1 (microtubule actin crosslinking factor 1)
- UBR4 (ubiquitin protein ligase E3 component n-recognin 4)

Decreased expression (100):
GAPDH, CD55, SIPA1L1, OSMR, GLCCI1, MT2A, NRP1, PHLDA1, CD44, P4HB, EGR1, VIM, ZC3H12C, NCOA7, EDIL3, NFKBIZ, HMGA1, PITPNC1, IMMP2L, FRMD4A, NDRG1, BPTF, KYNU, BLZF1, NABP1,
SPRED2, ABL2, MBD5, SYAP1, RAB5A, DDX60L, TFPI, IFI16, ANKRD17, TGM2, TMEM165, PDIA3, ANTXR2, DCBLD2, KMT2E, MON2, VCL, BRD2, ZBTB20, NPC1, HM13, FNBP1, ZNF609, ETV6, MX2,
DAAM1, SEC22A, KSR1, B2M, BASP1, ATF7, ZSWIM6, ASH1L, CSGALNACT1, NTN4, RPL28, STXBP5, ZFP91, ZMYND8, AKAP9, TM4SF1, HEG1, STC1, TBC1D5, COPB1, ANKRD28, RPS21, S100A10, DPYD, HELZ2,
SELENOF, RAD51B, ARF4, ARIH1, COPZ1, RNF24, IGFBP3, STK38L, TNNC1, C6orf62, EHBP1, ZBTB38, ADNP, DUSP5, SAMHD1, MX1, ECE1, IL1R1, ACBD3, PNPT1, NSUN6, KIAA1217, LOC102724023, TMEM263, FER
